Organism: Homo sapiens
Source: Enrichr library RNAseq Automatic GEO Signatures Human
Set type: genes differentially expressed between conditions of a GEO RNA-seq study

Up-regulated or higher (250):
AC004556.1, AC005363.9, AC024937.4, AC093838.4, ACSM3, ADSL, AGRN, AIRIM, AL135787.1, AL513412.1, ALYREF, ARC, ARHGDIB, ATAD3B, ATP1A4, AURKAIP1, AURKB, B4GALNT4, BIRC5, BRPF1, C1QBP, CAPN15, CAV1, CAV2, CAVIN1,
CCAR2, CDCA3, CDCA8, CDK11B, CDKN2A, CENPM, CHCHD2, CHDH, CHRNA10, CHTF18, CLASRP, CLIC3, CLUH, COMMD4, CS, CTC-479C5.12, CTCFL, CTD-2587H24.4, CYC1, DAMA-236L13.20, DCTN3, DDX11, DDX39A, DDX51, DHFRP1,
DMBX1, DPP7, DRC4, DUS1L, DUS3L, EBNA1BP2, EEF1D, EIF5A, EMILIN1, EML3, ENO1, ENTR1P1, EOLA1, ERCC2, ESPL1, EXOSC7, FABP3, FABP5, FBRSL1, FBXL6, FUS, GAL, GIPR, GLYCTK, GNRHR2,
GPAT2, GTF2IP13, GTPBP6, HDGF, HES4, HINFP, HNRNPA1P26, HNRNPM, HPD, HSPE1, HUNK, IMP4, INF2, INHBB, ITGB1BP2, JSRP1, KCP, KIF18B, KIF22, KIFC1, KLHDC4, KLHL17, KLHL32, KREMEN2, KRT18P19,
KRT8P11, KRT8P45, LAMA5, LCTL, LIG1, LMF2, LMNB2, LMTK1, LRMDA, LRP5L, LSM7, LY6G5B, LYAR, MAFK, MAGEA2B, MBLAC1, MCM7, METTL17, MRPL4, MRPL54, MRTO4, MSH5-SAPCD1, MST1, MTA2, MUC1,
MZT2B, NAA38, NAPRT, NCAPH, NCAPH2, NDUFA11, NDUFB7, NFKBIB, NME1, NOL9, NOP56, NRL, NSUN2, NT5DC2, NUCLEOLIN, NUDT1, NUGGC, NUP85, NUTF2, NUTM2G, OGFR, PA2G4, PAXX, PDRG1, PFKM,
PGAM1, PGAP3, PIDD1, PKMYT1, PKN3, PLA2G4B, PLEKHF1, PLOD3, PLXNA3, PMPCA, PMS2P7, POLE, POLR2F, POLR2J2, POLR3K, POP1, PRPF4, PRR22, PTGES3L-AARSD1, RANBP1, RECQL4, RGS3, RHOT2, RNASEH2C, RNPS1,
ROM1, RP11-1275J23.3, RP11-33O4.2, RP11-343C2.9, RP11-468E2.4, RP11-497H16.5, RP11-514P8.6, RP11-542C16.2, RP11-673C5.1, RP11-82H13.2, RPL4P4, RUVBL2, SDHAP2, SEMA3B, SENP3, SH2D3A, SIGLEC15, SIVA1, SLC13A5, SLC17A9, SLC7A6OS, SLX1B, SMPD4, SNAPC4, SNRPB,
SNU13, SRRT, SSRP1, SUSD3, TCF4, TCOF1, TEPSIN, TEX22, THOC3, THOP1, TK1, TMA7, TMEM86B, TOMM40, TONSL, TPI1P1, TPM2, TRAIP, TRAP1, TRIP13, TRIP6, TRMT1, TUBA1B, TUBA1C, TUBB,
TUBB4B, TUBB6, TUSC2, TYMS, U2AF2, UBE2C, UBE2J2, UBE2S, UBE2SP2, UNC13D, UQCRHL, WASH3P, WDR62, WDR77, WRAP53, WRAP73, YBX1, YBX1P10, YRDC, ZACN, ZC3H18, ZNF114, ZNF284, ZNF547, ZNF605

Down-regulated or lower (250):
AADACP1, ABC13-48559800H2.1, AC093724.2, ACAP2, ACOT13, ACTR3B, ADORA2B, AHRR, AKAP13, AKAP3, AKR1C3, AL109923.1, AL513122.1, ALDH1A3, ALDH3A2, AQP3, ARHGAP12, ARHGEF37, ARL4D, ARMH1, ARSG, ATG5, ATOH8, ATP11A, BCAS3,
BCL2L14, BFSP1, BHLHE40, BICD1, BMF, BMPR2, BNIP3L, BTBD9, CADPS2, CALCOCO2, CAPN5, CAT, CCDC186, CD109, CD59, CENPS-CORT, CFAP44, CFAP65, CFAP70, CILK1, CNTNAP3P2, CREB3L2, CREBRF, CRY1, CRY2,
CTB-134H23.2, CTNNA1, CTTNBP2NL, CYP1A1, CYP1B1, DAAM1, DAPL1, DCBLD2, DHRS3, DISP1, DTWD2, EEF1A1P25, EEIG2, EIF2S2P4, EIF4EBP3, ELF4, EML6, EPS15, ERCC4, EREG, EVI5, EXOC6B, FAM110C, FAM169A, FAM3C2P,
FAM47E-STBD1, FANK1, FBXL17, FBXL20, FBXO36, FBXO4, FCHSD2, FGF9, FGFBP1, FMC1-LUC7L2, FOXL2NB, FRG1JP, FTCDNL1, FTH1P20, FUCA1, GDA, GDE1, GFPT1, GJB2, GNG12, GOLGB1, GOLM2, GPR15, GUSBP9, H3C10,
HAS3, HECW2, HLF, HMGB1P5, HSPA13, IER3, IFTAP, IL17RD, INSL3, IQCN, IRF9, ITPR1, ITPR2, KDM7A, KHNYN, KIF16B, KIF3B, KLHDC1, KLHL31, KRABD5, KRT32, LA16C-306E5.2, LEKR1, LLNLF-173C4.2, LPAR1,
LPP, LRP11, LRP1B, MBD5, MEAK7, METTL23, MEX3C, MFHAS1, MFSD6, MID1, MISFA, MMP9, MYO5A, MYOF, NAA30, NDRG1, NODAL, NPAS2, NR1D1, NR4A2, NUDT7, OR51B4, OSCAR, OTUB2, PAM,
PARP15, PCDH12, PCGF5, PCLO, PCMTD1, PDE4DIP, PDP1, PER2, PHC1P1, PLA2G7, PLEKHA5, POLR2J4, PPARA, PPIC, PPM1B, PSTK, R3HDM2, RAB37, RALB, RALGPS1, RAPGEF2, RGPD8, RHOU, RIMKLA, RP11-124L9.6,
RP11-12J10.3, RP11-134E15.2, RP11-287D1.3, RP11-313J2.1, RP11-340I6.6, RP11-561B11.2, RP11-756P10.3, RP11-949J7.8, RP11-958N24.2, RP5-875O13.7, RP5-937E21.8, RPL32P29, RPS6KA2, RSU1, SASH1, SCUBE1, SERINC3, SERTAD2, SGK1, SH3GL1P2, SIPA1L2, SIRT4, SIRT5, SLC10A7, SLC16A6,
SLC25A30, SLC2A12, SLC2A13, SLC33A1, SLC37A2, SLC3A2, SLC41A2, SLC46A3, SLC49A4, SLC7A11, SLC7A5, SLFN5, SMAD3, SMIM14, SNN, SNX9, SP100, SPOCD1, SPRED1, SQOR, SRD5A3, SRGAP2D, SRGAP3, SSH1, STC2,
STOX1, STX11, SYNPO2, TBXAS1, TCEA1P2, TCP11L2, TEF, TIPARP, TMEM106B, TMEM123, TMEM132B, TMEM221, TRIM2, TSPAN18, TSPYL3, TWSG1, UBE2J1, UBL3, WWC3, XRN1, YAP1, ZFP36L1, ZFP62, ZKSCAN4, ZXDB

Gene set: Redundant Stag Subunits Looping GSE132014 1
Study: GSE132014
